# Oligomycin-C

Organism: Homo sapiens
Source: Enrichr library LINCS L1000 Chem Pert Consensus Sigs
Set type: genes differentially expressed after treatment with a drug or compound
Resource: https://maayanlab.cloud/sigcom-lincs/#/Download

Up-regulated or higher (243):
CFD VEGFA LMCD1 ZNF652 SLC15A2 ELOVL5 CD36 SOD2 UAP1 MSMB MFAP4 GPRC5A IRS2 SLC38A10 NPC1 STX1A DDIT3 ARMCX1 ATF4 FAM117A MS4A3 EDNRA NPRL2 ASNS SCGB1A1
IL1A FOXN3 IGF1 TERF2IP ABCA2 KRT18 CLIC4 ARMCX3 ST18 GPATCH8 ACTA2 GOLT1B RGS1 PDGFRL MUC5B TNKS2 PLPP2 RRAS2 C3 ADIRF CPA3 DNAJB9 NUPR1 TGIF1 MKNK2
ELANE TFPI2 PLAU HMGCS1 CEACAM6 S100A12 CDC42EP3 HSD17B7 EIF2AK3 CLGN DYSF ACSL1 SGCE CRABP2 SIX1 ENTPD1 ZSCAN18 NAMPT PRKAR1A LGALS1 SH3YL1 SCD CCNB1IP1 SIK1 THBS2
TSC22D3 TBC1D15 LXN INHBB AKR1C2 DNAJC12 GCLM CH25H GEM SLC19A2 YPEL5 MAGED1 KLHL24 STAP1 VCAN ARHGAP29 CYP51A1 LPAR1 RNASE2 AGTPBP1 ZNF217 PABPC4 PPP1R15A ITGB4 RGS2
CEACAM5 CEMIP RUFY2 HSPA5 PCSK1 ARHGEF2 PMAIP1 TUBB6 SFRP4 ARID5B GFOD1 UFM1 APOD RTN1 DEPTOR CORO1A TOB1 AZU1 UGDH STK17A NID2 COL15A1 CCN2 ABHD4 NEBL
DHCR7 SAT1 DUSP5 SLC3A2 PLXNC1 MUC16 P3H1 TENT5A PIP HERPUD1 SLC7A5 FRZB CD55 CST1 PLAT FNDC3B INHBA IFRD1 PROM1 ANXA6 MPO YBX3 LRRC59 TIPARP NXN
IER5 SRPX TPBG LCN2 GRB7 PPL CAST TNFRSF10B DAP PLPP1 AKR1C1 HMOX1 P4HTM SRGN TACSTD2 LRIG1 FBN2 GREM1 CRISPLD2 AREG PEG10 RGS16 BAX ZNF160 SLC38A2
CHN2 WWC3 NUP85 MAP1LC3B SEC31A CYP1B1 MBOAT7 ALCAM NPIPB3 GDF15 CHGB DSP RAPGEF2 SEL1L B4GALT3 CRISP3 LARP6 CHAC1 SPON2 S100P OSR2 EPCAM LPIN1 IL6 COL4A5
FGFR1 AGTR1 ADGRF5 TNFRSF17 PRG2 WIPI1 KRT7 S100A9 NOTCH2NLA ENOPH1 NANS ECM1 S100A8 CYTIP MFAP5 ASS1 TCIM ELF3 SKAP2 BASP1 LAMA3 GNAS DNAJC6 CXCL8 DCN
MLPH REXO2 RGCC CHIC2 MAP7 JCHAIN DDIT4 CLC DDX10 CTSG INSIG1 RAP1GAP ASPN AGR2 MAP3K8 G6PD TJP2 TAC1

Down-regulated or lower (244):
ACTN4 ADD3 ADI1 AK4 AKAP7 ALG6 ANP32A ANPEP AOC1 AP1S2 APOBEC3G APOL1 APOL3 ASF1B ATP5MF AURKA BIRC5 BST2 C4BPB C7 CA12 CA9 CASP2 CBR3 CCL18
CCL2 CCNA2 CCND1 CCND3 CCNF CD9 CDC25A CDC45 CDH2 CDK1 CDKN2C CENPN CHCHD7 CIAPIN1 CKB CLTB COBLL1 COG2 COL1A2 COX6B1 COXFA4L2 CRKL CRYAB CST3 CTSO
CX3CL1 DCT DHFR DNAJA1 DNPH1 EDNRB EIF4G1 EIF5B ELP5 EML3 EPN2 F12 FABP1 FABP7 FAIM FAM162A FERMT1 FGFR3 FKBP5 FLG FLOT2 FSD1 GAD1 GAL GALNT11
GATM GBP1 GBP2 GINS3 GPC3 GRWD1 GSTT1 GZMB HAT1 HIC2 HIGD2A HLA-G HMGB1 HMMR HNRNPAB HOXC6 HPRT1 HSP90AA1 HSPA8 ID1 ID3 IGFBP2 IL1R2 IL7R ITPR1
KCND3 KIF18B KLHDC8A KRAS KRT16 LBP LCMT2 LEF1 LEPROT LGALS4 LIG1 LSM2 LSM6 LTB LY6D LYN MAL MECOM MICALL1 MMP12 MPPED2 MRPL35 MRPS28 MYBL2 MYCBP
NAGPA NCAM1 NDC80 NDP NDRG1 NDUFC1 NMU NPM1 NRN1 NSG1 NUP50 OBSL1 OPHN1 ORM1 P3H2 PAICS PBK PDSS1 PEX11A PI3 PIGB PIMREG PKP1 PLBD1 PLEKHJ1
PLEKHO2 PLK1 PMEL POLR1C POLR2A POLR2I POLR3K PPIF PPIG PPM1F PRAME PRKAR2B PRKCA PRKCB PRSS21 PSMA4 PSMB8 PSRC1 RAD54B RAG1 RASGRP1 RASIP1 RBM34 RBP4 REG1A
RER1 RIMS3 RNF128 RNF14 RPL26L1 RPS4Y1 RRM1 SCO2 SDC2 SELENOW SENP3 SERHL2 SERPINA5 SFXN1 SH3BGRL3 SLC25A11 SLC26A2 SLC29A1 SLC3A1 SLC4A4 SNRPD3 SOSTDC1 SPC25 SPDL1 SPINK5
SPRR1A SSBP1 STEAP1B STMN1 SULT1C2 SUV39H1 TBCB TCF4 TCL1A TCTN2 TFDP1 TFF2 TM4SF1 TMEM14A TMEM33 TMSB15A TNFRSF11B TNFRSF1B TOR1A TRABD TRIB2 TRIM21 TSPAN6 TSPAN8 TYMP
TYMS TYR TYRP1 UBE2L3 UFD1 UGT2A3 UGT2B28 UMPS UQCRFS1 VAMP5 VNN1 XPNPEP1 XRCC5 YWHAE YWHAZ ZNF232 ZNF302 ZNF528 ZNF589
